Gene list: c-Kit-IN-1_RPMI-7951
Species: Homo sapiens
Database: Harmonizome dataset Tahoe Therapeutics Tahoe 100M Perturbation Atlas
Description: c-Kit-IN-1 perturbation in RPMI-7951 cell line (Tahoe Therapeutics)
Set type: drug perturbation
Association: gene-drug perturbation associations by differential expression of gene following drug perturbation
Measurement: gene expression by RNA-seq

Increased expression (100):
- FN1 (fibronectin 1)
- PLOD2 (procollagen-lysine,2-oxoglutarate 5-dioxygenase 2)
- PGK1 (phosphoglycerate kinase 1)
- CXCL8 (C-X-C motif chemokine ligand 8)
- GBE1 (1,4-alpha-glucan branching enzyme 1)
- STC1 (stanniocalcin 1)
- NAMPT (nicotinamide phosphoribosyltransferase)
- ERO1A (endoplasmic reticulum oxidoreductase 1 alpha)
- CD109 (CD109 molecule)
- NDRG1 (N-myc downstream regulated 1)
- ATP13A3 (ATPase 13A3)
- GOLGA4 (golgin A4)
- BHLHE40 (basic helix-loop-helix family member e40)
- UBA6 (ubiquitin like modifier activating enzyme 6)
- COL6A1 (collagen type VI alpha 1 chain)
- ANXA2 (annexin A2)
- GARS1 (glycyl-tRNA synthetase 1)
- KCNMA1 (potassium calcium-activated channel subfamily M alpha 1)
- FAT1 (FAT atypical cadherin 1)
- SPOCK1 (SPARC (osteonectin), cwcv and kazal like domains proteoglycan 1)
- TRIO (trio Rho guanine nucleotide exchange factor)
- COL1A2 (collagen type I alpha 2 chain)
- MACF1 (microtubule actin crosslinking factor 1)
- SOD2 (superoxide dismutase 2)
- PALM2AKAP2 (PALM2 and AKAP2 fusion)
- SLC6A6 (solute carrier family 6 member 6)
- DLG1 (discs large MAGUK scaffold protein 1)
- MYO1B (myosin IB)
- FRMD5 (FERM domain containing 5)
- ZBTB38 (zinc finger and BTB domain containing 38)
- JARID2 (jumonji and AT-rich interaction domain containing 2)
- HIF1A (hypoxia inducible factor 1 subunit alpha)
- RLF (RLF zinc finger)
- UBE2E2 (ubiquitin conjugating enzyme E2 E2)
- P4HA1 (prolyl 4-hydroxylase subunit alpha 1)
- ZNF292 (zinc finger protein 292)
- SFTPA2 (surfactant protein A2)
- LOXL2 (lysyl oxidase like 2)
- LRRFIP1 (LRR binding FLII interacting protein 1)
- YEATS2 (YEATS domain containing 2)
- FTH1 (ferritin heavy chain 1)
- MSR1 (macrophage scavenger receptor 1)
- SERPINE1 (serpin family E member 1)
- NRIP1 (nuclear receptor interacting protein 1)
- NUP58 (nucleoporin 58)
- WAC (WW domain containing adaptor with coiled-coil)
- WNT5A (Wnt family member 5A)
- MGAT5 (alpha-1,6-mannosylglycoprotein 6-beta-N-acetylglucosaminyltransferase)
- DCBLD2 (discoidin, CUB and LCCL domain containing 2)
- CCNL1 (cyclin L1)
- BTAF1 (B-TFIID TATA-box binding protein associated factor 1)
- AFF4 (ALF transcription elongation factor 4)
- FAM162A (family with sequence similarity 162 member A)
- NFATC2 (nuclear factor of activated T cells 2)
- RND3 (Rho family GTPase 3)
- MMAB (metabolism of cobalamin associated B)
- ELL2 (elongation factor for RNA polymerase II 2)
- KIAA1217 (KIAA1217)
- CHST11 (carbohydrate sulfotransferase 11)
- TRA2A (transformer 2 alpha homolog)
- NRP1 (neuropilin 1)
- PLEC (plectin)
- RAB7A (RAB7A, member RAS oncogene family)
- HOOK2 (hook microtubule tethering protein 2)
- PTPRG (protein tyrosine phosphatase receptor type G)
- EXT1 (exostosin glycosyltransferase 1)
- DST (dystonin)
- CTSB (cathepsin B)
- TPD52 (tumor protein D52)
- CLIP4 (CAP-Gly domain containing linker protein family member 4)
- INHBA (inhibin subunit beta A)
- EML5 (EMAP like 5)
- GNPDA1 (glucosamine-6-phosphate deaminase 1)
- ANKRD28 (ankyrin repeat domain 28)
- RYBP (RING1 and YY1 binding protein)
- ANO6 (anoctamin 6)
- TFG (trafficking from ER to golgi regulator)
- TGM2 (transglutaminase 2)
- PDE4D (phosphodiesterase 4D)
- BACE2 (beta-secretase 2)
- YME1L1 (YME1 like 1 ATPase)
- PLCB1 (phospholipase C beta 1)
- ARL4C (ARF like GTPase 4C)
- PRRC2C (proline rich coiled-coil 2C)
- EIF2AK2 (eukaryotic translation initiation factor 2 alpha kinase 2)
- RLIM (ring finger protein, LIM domain interacting)
- SLC2A1 (solute carrier family 2 member 1)
- AP3B1 (adaptor related protein complex 3 subunit beta 1)
- FMNL2 (formin like 2)
- COL6A2 (collagen type VI alpha 2 chain)
- MIMS1 (mitochondrial inner membrane structural 1)
- SPTBN1 (spectrin beta, non-erythrocytic 1)
- USP3 (ubiquitin specific peptidase 3)
- ANK2 (ankyrin 2)
- RAB18 (RAB18, member RAS oncogene family)
- RBPJ (recombination signal binding protein for immunoglobulin kappa J region)
- HS3ST3A1 (heparan sulfate-glucosamine 3-sulfotransferase 3A1)
- LRPPRC (leucine rich pentatricopeptide repeat containing)
- SVIL (supervillin)
- BRWD3 (bromodomain and WD repeat domain containing 3)

Decreased expression (100):
VIM, UBC, MT2A, CDH13, GAPDH, RPS27A, TMSB10, HSPA5, FRMD4A, PTMA, COL1A1, HSP90B1, CENPF, FAM20C, RPS6, ENO1, RPL37A, TNS3, HMGB2, RPLP2, RPS3, COL7A1, PSD3, TOP2A, ARL6IP1,
TPT1, SCLT1, RPL23, RPL12, POTEF, ASPM, RPS8, RPS17, CTNNB1, RPS19, MCL1, RPS13, RPL13A, RPLP1, TPX2, ZMYND8, RPL26, RPS29, RPS23, MBD5, RAD51B, FKBP1A, CENPE, OGA, XRN1,
ACTG1, EGFR, RPL28, RPL9, YBX1, SLC24A3, RPS11, LMO7, RPS5, NCOA1, RPS16, RPL8, SRSF11, SCD, PDIA4, SMC4, SPDYA, RPL37, SERINC3, NPAS2, NUCKS1, PNRC1, IL1B, BRWD1, BBX,
OGDH, RPL36, RPL31, TNRC6B, CDC25B, CALM2, APOLD1, SLC38A2, SERF2, NEK7, RACK1, AGBL1, TENM1, RPS25, RB1CC1, MYL12A, CTNNA1, TLN1, IQCJ-SCHIP1, NR4A2, NABP1, CD44, INTS6, IPO9, SRP14
